Gene list: Sex Differences Signature Hippocampus GSE83931 1
Species: Mus musculus
Database: Enrichr library RNAseq Automatic GEO Signatures Mouse
Study: GSE83931
Set type: genes differentially expressed between conditions of a GEO RNA-seq study

Up-regulated or higher (250):
1700030K09Rik, Abcc4, Acap2, Adamts20, Adat2, Adgrl4, Afg2a, Ahnak, Als2, Apba3, Aph1b, Aplf, Aqr, Arg2, Arhgap4, Arhgef18, Arhgef26, Asap2, Atad2b, Atg5, Atp2a2, B3gat3, Banp, Bfsp2, Brap,
Brd8dc, Cables1, Calr, Ccdc141, Cep152, Cfap100, Cgrrf1, Chordc1, Cmya5, Cnpy4, Cnst, Creb1, Creb3l2, Creld1, Creld2, Cstf2t, Cyba, D17H6S53E, D630044L22Rik, Dapk1, Dcun1d5, Ddx3y, Ddx50, Dennd2b, Derl2,
Dip2c, Dnaja1, Dnajb11, Dnajc3, Dync1li1, Efcab7, Eif2ak3, Eif2s3y, Entpd1, Eri1, Ero1b, Exog, Fam20a, Fgfr1op2, Fkbp4, Fkbp5, Fmnl1, Fndc5, Fv1, Fxr1, Gfra2, Gjb6, Gli2, Gm13237, Gm14401,
Gm18180, Gm21769, Gm7332, Gpr161, Gpt2, Grm4, H2-Q2, H2ac25, H2bc6, Hax1, Hdac4, Herpud1, Hey2, Hif3a, Hps4, Hsp90b1, Hspa4l, Hspa5, Hspd1, Hsph1, Htr1a, Htra1, Hyou1, Icam1, Ift43,
Igsf11, Ing3, Inhba, Itch, Itpk1, Kat2b, Kcnab3, Kcnn2, Kdm5d, Klf15, Klf9, Klhl2, Ksr1, LHFP, Lingo3, Lman2, Lpcat1, Lrp4, Lrrc8a, Lrrc8c, Lurap1l, Ly6c1, Lyve1, Mafb, Maml2,
Manf, Map3k19, Map3k5, Map4k3, Mapk4, Mark1, Mc4r, Mdh1b, Meak7, Mertk, Mfsd2a, Mlec, Mnmip1, Mrtfa, Ms4a6d, Msrb3, Mtmr4, Myrip, Nadk, Nedd4l, Net1, Nrf1, Nfya, Nkrf, Notch4,
Nradd, Odc1, Olfml2b, Osbp2, Osbpl6, Pacsin2, Paqr5, Paqr8, Parp3, Pde6a, Pdgfd, Pdia3, Pdia4, Pdia6, Per3, Pglyrp1, Phactr4, Pheta1, Phkg2, Pid1, Pierce1, Pigg, Pip5k1b, Pkp2, Plcd4,
Plcl1, Plin2, Plin4, Plod1, Pnpla2, Ppm1h, Ppp2r5c, Pradc1, Prickle2, Ptprj, Pwwp3b, Rasd1, Rbbp5, Rbm15b, Rbm41, Rbm43, Rgl1, Rnf115, Rnf216, Rpn1, Rsbn1l, Rundc1, Ryk, Sdc4, Sdf2l1,
Serinc2, Serpinb6b, Serpinh1, Setbp1, Sfpq, Sgms1, Shpk, Sipa1l2, Sir2l1, Slc10a7, Slc27a3, Slc35f6, Slc66a3, Slc7a6os, Snupn, Snx1, Xdh, Spata13, Spns2, Stat6, Stip1, Tbc1d1, Tedc2, Teddm2, Tmem140,
Tmem178, Tnfaip6, Traf2, Tsc22d3, Tspan31, Tspan5, Ttc32, Ttc41, Ubxn2a, Uggt1, Umps, Uty, Vcam1, Wee1, Xbp1, Zbtb14, Zbtb16, Zbtb40, Zfhx4, Zfp280d, Zfp52, Zfyve9, Zhx3, Znrf1, Zswim1

Down-regulated or lower (250):
Grp, Abca8b, AC149090.1, Ccr9, Adarb2, Adcy7, Adcy8, Anapc5, Ano5, Hap1, Arid5a, Armcx4, Atp10b, BC064078, Bcl2l11, Bdnf, Bgn, Bkgd, Bloc1s5, Btg2, Calb2, Caprin2, Catspere2, Cc2d2a, Ccl9,
Cd276, Cdh1, Cdh15, Cdh4, Cdh9, Cdhr1, Cdkl1, Cenpl, Cep70, Cetn3, Chd1, Chpf2, Cidea, Clec11a, Clk4, Cntln, Col23a1, Col6a1, Cryl1, Cwc25, Dact1, Dchs2, Ddx3x, Denr, Dhtkd1,
Dusp1, Dusp28, Dusp5, Ebf1, Ece2, Eef2k, Efnb3, Egr1, Egr2, Egr4, Eif2s3x, Emd, Epb41l4a, Eps8l1, Esyt3, Erf, Exoc2, Fam163a, Fam180a, Fam184b, Fbxl21, Fbxo16, Filip1, Fos, Foxo1,
Frmd3, Gadd45b, Galnt3, Garin5a, Gas1, Gfpt2, Gli3, Gm10241, Gm10521, Gm12106, Gm13092, Gm14412, Gm26992, Gm3252, Gm44845, Gm7361, Gpnmb, Grhl1, Grip1, Gtf2h5, Ngb, Hcar1, Hcn4, Hdac3, Hes5,
Hkdc1, Hnrnpdl, Cpd, Ifit1, Igsf3, Il17rd, Iqank1, Itga8, Itgam, Itgb3, Itgb3bp, Junb, Kcne4, Kdm3b, Kdm5c, Kdm6a, Kif21b, Kif26a, Krt2, Krt77, Ldlr, Lenep, Lgr5, Lhfpl2, Lnx1,
Lnx2, Ly6h, Maged2, Gck, Mbd1, Me3, Midn, Mrpl30, Mrps10, Msh3, Mthfd1l, Mthfs, Mtss2, Myh7, Mylk3, Ncapd3, Nmbr, Arc, Nol3, Npas4, Nr4a1, Nr4a3, Ntn1, Nxpe4, Oacyl, Otof,
Ovca2, Pard6b, Parn, Pbdc1, Pcdh18, Pcdha11, Pcdha8, Pcdhb12, Pcdhb15, Pcdhb6, Pcdhga6, Pdss1, Pdss2, Per1, Pgam2, Phf13, Piezo2, Pisd-ps1, Pla2g4e, Plppr3, Pms2, Pnpo, Ppm1d, Ppp4r1l-ps, Prrt4,
Ptchd1, Pgf, Ptgs1, Ptpn14, Ptpre, Rad50, Rae1, Rasl11a, Rbmx, Rftn1, Rlbp1, Rnaseh2a, Rnf38, Rps13, Rps6ka5, Rsrp1, Sat1, Scn9a, Sde2, Sec24d, Sertad1, Sh2d3c, Shtn1, Sik1, Slc12a9,
Slc2a9, Slc39a6, Slc6a6, Slc7a3, Slc7a8, Slit2, Smim24, Sox12, Sox6, Sstr3, St6galnac3, Stag3, Swap70, Tada2a, Tbx18, Tert, Tiparp, Tmem255a, Tmem74, Tnfrsf8, Trhr, Trib1, Trpc7, Ttn, Twist2,
Umodl1, Usp51, Uvssa, Vcf2, Vcpkmt, Vegfd, Vgll3, Vmn2r84, Vps51, Vrk1, Wdr73, Wsb1, Ypel1, Zbtb12, Zbtb8b, Zbtb9, Zfp454, Zfp46, Zfp59, Zfp661, Zfp764l1, Zfp941, Zkscan16, Zkscan2
